NOTCH4
Homo sapiens, Harmonizome dataset CM4AI KOLF21J CRISPRi Gene Perturbation Atlas

notch 4. This gene encodes a member of the Notch family. Members of this Type 1 transmembrane protein family share structural characteristics including an extracellular domain consisting of multiple epidermal growth factor-like (EGF) repeats, and an intracellular domain consisting of multiple, different domain types. Notch family members play a role in a variety of developmental processes by controlling cell fate decisions. The Notch signaling network is an evolutionarily conserved intercellular signaling pathway which regulates interactions between physically adjacent cells. In Drosophilia, notch interaction with its cell-bound ligands (delta, serrate) establishes an intercellular signaling pathway that plays a key role in development. Homologues of the notch-ligands have also been identified in human, but precise interactions between these ligands and the human notch homologues remain to be determined. This protein is cleaved in the trans-Golgi network, and presented on the cell surface as a heterodimer. This protein functions as a receptor for membrane bound ligands, and may play a role in vascular, renal and hepatic development. This gene may be associated with susceptibility to schizophrenia in a small portion of cases. An alternative splice variant has been described but its biological nature has not been determined. [provided by RefSeq, Jul 2008] (NCBI Entrez Gene Database, 4855)

Set type: gene perturbation
Association: gene-gene perturbation associations by differential expression of gene A following perturbation of gene B
Measurement: gene expression by RNA-seq

Increased expression (223):
MUC6, GABRA4, ASPA, MFAP5, GIMAP4, PECAM1, FHL5, BIRC3, PTGFR, CXCL2, XCL2, LRG1, CEP295NL, PON1, RAX, HGD, KRT24, TNFSF15, IQCJ, CLEC19A, SH2D6, FFAR4, CACNG1, ZNF556, LOC105378220,
STEAP4, SPAG6, ZNF804B, EMCN, LEP, PCDHGA11, DHRS9, CD33, OIT3, ETV7, HMX3, KHDC3L, KCNE2, OR7A17, CELA1, CD68, OC90, S100A1, COL15A1, FAM216B, MMRN1, PRELP, COXFA4L2, AVPR1A, TAS2R60,
ADGRG7, SPATA31C1, FAM220A, TBC1D3B, RSPH4A, APOBEC3H, BDKRB1, TMOD4, EIF2S3B, PHF24, DRC11L, CSNK2A2IP, ZNF475, CPNE8-AS1, SMIM43, GARIN5B, PLPP4, MAB21L4, DEPP1, GCSAM, CCDC42, IL31RA, CCDC17, TMIE, PCDHB13,
NKX2-2, USH1G, LHCGR, MS4A4E, NPPB, C3orf80, OR8D4, PPIL6, IL16, FGFBP1, OOSP1, VCX3B, PRR4, KLRF1, PGC, BHLHA9, OVOL3, TNFRSF6B, ISLR2, ARL13A, RFX5, CST9, CPSF4L, CAPSL, MAP3K10,
CD28, PSG3, EMX2, ARHGAP20, ZNF132, IER5L, CALML5, MAGEB17, ONECUT3, LYG2, TFAP2A, IL17REL, KCNK7, ERICH6B, PGR, FBXO40, C20orf144, SAMD9, PTHLH, ZC3H11D, HLA-DOB, ITGA10, AICDA, P2RX6, MUC17,
SOSTDC1, NT5C1A, TDRD10, NPFFR1, SPINK9, CPA2, TREH, DMRT2, GPR150, ANKRD33, MMEL1, LAMP5, SBSPON, DUOXA1, NONO, DKK1, SFTA2, CCDC170, PPP1R3C, SLX1A, CHMP3, TEX38, TMPRSS12, LRRC31, APOL6,
LRRC74A, BCAP31, APOA5, PRRX1, ZC3H11B, NUTM2B, SMOX, PATE2, KIF1B, ATP6V0D2, ITGA8, NPAS4, IL17B, PLA2G2C, LAMB4, GLT6D1, BTF3L4, RANBP1, FCSK, TMEM79, FAM167B, AUTS2, NUDC, NPEPPS, RPS3A,
ARMC1, SLC24A2, ATRAID, TBC1D3L, GOLGA6C, CPT1C, SNRPD3, LYN, PGM2, RPP40, ZNF2, SH3PXD2B, HACL2, ALAS2, RNASET2, FOXD1, ZGPAT, VBP1, CDHR3, FGD4, PEX3, SCRIB, ABHD4, ZNF839, DPY30,
DMP1, STK25, INTS6L, PDE4DIP, NOMO3, SLC25A20, POC1A, SPCS1, KIF2C, DTNA, PRKAR1A, CMBL, TMEM276, CKS1B, LCMT2, PTPRD, ERLIN1, SLC35H1, FBXO27, CLDN12, ZNF451, SNRNP70, KLF10

Decreased expression (109):
- TNS1-AS1 (TNS1 antisense RNA 1)
- FBLN7 (fibulin 7)
- ARSA (arylsulfatase A)
- SUSD2 (sushi domain containing 2)
- TTLL9 (tubulin tyrosine ligase like 9)
- SYCE3 (synaptonemal complex central element protein 3)
- SPMIP6 (sperm microtubule inner protein 6)
- SLC22A6 (solute carrier family 22 member 6)
- NPY (neuropeptide Y)
- CCDC87 (coiled-coil domain containing 87)
- CYSRT1 (cysteine rich tail 1)
- FRMPD2 (FERM and PDZ domain containing 2)
- LRRIQ4 (leucine rich repeats and IQ motif containing 4)
- EIF3CL (eukaryotic translation initiation factor 3 subunit C like)
- THEM6 (thioesterase superfamily member 6)
- ARHGAP31 (Rho GTPase activating protein 31)
- DUSP10 (dual specificity phosphatase 10)
- SPMIP3 (sperm microtubule inner protein 3)
- PRRT1B (proline rich transmembrane protein 1B)
- INSYN1 (inhibitory synaptic factor 1)
- PVALEF (parvalbumin like EF-hand containing)
- RIPOR1 (RHO family interacting cell polarization regulator 1)
- SPATS1 (spermatogenesis associated serine rich 1)
- PCDHGA9 (protocadherin gamma subfamily A, 9)
- TMPRSS5 (transmembrane serine protease 5)
- NPIPB7 (nuclear pore complex interacting protein family member B7)
- TMEM233 (transmembrane protein 233)
- KLHL31 (kelch like family member 31)
- ACTL8 (actin like 8)
- SMPDL3A (sphingomyelin phosphodiesterase acid like 3A)
- CCDC62 (coiled-coil domain containing 62)
- MMP3 (matrix metallopeptidase 3)
- SPATA32 (spermatogenesis associated 32)
- ANKFN1 (ankyrin repeat and fibronectin type III domain containing 1)
- CDH26 (cadherin 26)
- ZNF426 (zinc finger protein 426)
- NRIP2 (nuclear receptor interacting protein 2)
- GLRB (glycine receptor beta)
- GLB1L2 (galactosidase beta 1 like 2)
- GNA15 (G protein subunit alpha 15)
- GAB3 (GRB2 associated binding protein 3)
- ANKRD65 (ankyrin repeat domain 65)
- CBX8 (chromobox 8)
- ITGAL (integrin subunit alpha L)
- TTC29 (tetratricopeptide repeat domain 29)
- BCO1 (beta-carotene oxygenase 1)
- SNX31 (sorting nexin 31)
- ORM2 (orosomucoid 2)
- TMEM221 (transmembrane protein 221)
- ITLN2 (intelectin 2)
- DYNLT5 (dynein light chain Tctex-type family member 5)
- FAM222A (family with sequence similarity 222 member A)
- MCFD2 (multiple coagulation factor deficiency 2, ER cargo receptor complex subunit)
- PTRH2 (peptidyl-tRNA hydrolase 2)
- RGN (regucalcin)
- DIRAS1 (DIRAS family GTPase 1)
- ATP6V0D1 (ATPase H+ transporting V0 subunit d1)
- GATAD2B (GATA zinc finger domain containing 2B)
- GSTO2 (glutathione S-transferase omega 2)
- DNAI1 (dynein axonemal intermediate chain 1)
- SLC35D1 (solute carrier family 35 member D1)
- IGSF6 (immunoglobulin superfamily member 6)
- PRRC2B (proline rich coiled-coil 2B)
- IGDCC3 (immunoglobulin superfamily DCC subclass member 3)
- SLC5A4 (solute carrier family 5 member 4)
- MARVELD1 (MARVEL domain containing 1)
- RSKR (ribosomal protein S6 kinase related)
- DHCR7 (7-dehydrocholesterol reductase)
- BEND6 (BEN domain containing 6)
- CADM2 (cell adhesion molecule 2)
- MYCBP2 (MYC binding protein 2)
- LARP1 (La ribonucleoprotein 1, translational regulator)
- SPACA9 (sperm acrosome associated 9)
- ADAMTS20 (ADAM metallopeptidase with thrombospondin type 1 motif 20)
- TCF12 (transcription factor 12)
- ZDHHC16 (zDHHC palmitoyltransferase 16)
- DARS2 (aspartyl-tRNA synthetase 2, mitochondrial)
- EDEM2 (ER degradation enhancing alpha-mannosidase like protein 2)
- CACNA1B (calcium voltage-gated channel subunit alpha1 B)
- CCDC63 (coiled-coil domain containing 63)
- HLA-DQB1 (major histocompatibility complex, class II, DQ beta 1)
- HIF3A (hypoxia inducible factor 3 subunit alpha)
- HSDL2 (hydroxysteroid dehydrogenase like 2)
- POLR3A (RNA polymerase III subunit A)
- COL11A1 (collagen type XI alpha 1 chain)
- TEX9 (testis expressed 9)
- CRPPA (CDP-L-ribitol pyrophosphorylase A)
- AP3M1 (adaptor related protein complex 3 subunit mu 1)
- KPNA3 (karyopherin subunit alpha 3)
- SDHAF1 (succinate dehydrogenase complex assembly factor 1)
- ANKRD35 (ankyrin repeat domain 35)
- SLC44A4 (solute carrier family 44 member 4)
- EML2 (EMAP like 2)
- C10orf95 (chromosome 10 open reading frame 95)
- LLGL2 (LLGL scribble cell polarity complex component 2)
- HLTF (helicase like transcription factor)
- TTF2 (transcription termination factor 2)
- GARRE1 (granule associated Rac and RHOG effector 1)
- KLHL24 (kelch like family member 24)
- DDX60L (DExD/H-box 60 like)
- CEP63 (centrosomal protein 63)
- ZNF442 (zinc finger protein 442)
- PIK3R1 (phosphoinositide-3-kinase regulatory subunit 1)
- ZNF506 (zinc finger protein 506)
- SENP5 (SUMO specific peptidase 5)
- BSCL2 (BSCL2 lipid droplet biogenesis associated, seipin)
- PPFIBP1 (PPFIB scaffold protein 1)
- TTPAL (alpha tocopherol transfer protein like)
- ZNF691 (zinc finger protein 691)
